Organism: Homo sapiens
Source: Enrichr library LINCS L1000 Chem Pert
Set type: genes differentially expressed after treatment with a drug or compound
Resource: https://clue.io/

Up-regulated or higher (82):
- AAMDC (adipogenesis associated Mth938 domain containing)
- ABR (ABR activator of RhoGEF and GTPase)
- ADH5 (alcohol dehydrogenase 5 (class III), chi polypeptide)
- APAF1 (apoptotic peptidase activating factor 1)
- APEH (acylaminoacyl-peptide hydrolase)
- APMAP (adipocyte plasma membrane associated protein)
- ASRGL1 (asparaginase and isoaspartyl peptidase 1)
- ATOSB (atos homolog B)
- ATP9B (ATPase phospholipid transporting 9B)
- AVEN (apoptosis and caspase activation inhibitor)
- BBLN (bublin coiled coil protein)
- BLTP2 (bridge-like lipid transfer protein family member 2)
- BRD3OS (BRD3 opposite strand)
- C5 (complement C5)
- CAPN10 (calpain 10)
- CCL25 (C-C motif chemokine ligand 25)
- CD7 (CD7 molecule)
- CDC14B (cell division cycle 14B)
- CDHR1 (cadherin related family member 1)
- CENPC (centromere protein C)
- CEP76 (centrosomal protein 76)
- COL16A1 (collagen type XVI alpha 1 chain)
- CPD (carboxypeptidase D)
- CTBP2 (C-terminal binding protein 2)
- CYLD (CYLD lysine 63 deubiquitinase)
- CYP2W1 (cytochrome P450 family 2 subfamily W member 1)
- DECR2 (2,4-dienoyl-CoA reductase 2)
- DICER1 (dicer 1, ribonuclease III)
- DVL1 (dishevelled segment polarity protein 1)
- DYNC2LI1 (dynein cytoplasmic 2 light intermediate chain 1)
- EI24 (EI24 autophagy associated transmembrane protein)
- ENPP1 (ectonucleotide pyrophosphatase/phosphodiesterase 1)
- ERBIN (erbb2 interacting protein)
- ERLIN1 (ER lipid raft associated 1)
- FERMT2 (FERM domain containing kindlin 2)
- FOXC2 (forkhead box C2)
- GAPDH (glyceraldehyde-3-phosphate dehydrogenase)
- GJD2 (gap junction protein delta 2)
- GPD2 (glycerol-3-phosphate dehydrogenase 2)
- HAX1 (HCLS1 associated protein X-1)
- HBB (hemoglobin subunit beta)
- HLA-DRA (major histocompatibility complex, class II, DR alpha)
- HNRNPA3 (heterogeneous nuclear ribonucleoprotein A3)
- HSP90B1 (heat shock protein 90 beta family member 1)
- HSPH1 (heat shock protein family H (Hsp110) member 1)
- IL22RA1 (interleukin 22 receptor subunit alpha 1)
- INHBE (inhibin subunit beta E)
- ITGA8 (integrin subunit alpha 8)
- ITSN2 (intersectin 2)
- JUN (Jun proto-oncogene, AP-1 transcription factor subunit)
- LSM14A (LSM14A mRNA processing body assembly factor)
- MELK (maternal embryonic leucine zipper kinase)
- MLLT11 (MLLT11 transcription factor 7 cofactor)
- MNAT1 (MNAT1 component of CDK activating kinase)
- MVB12B (multivesicular body subunit 12B)
- NOS2 (nitric oxide synthase 2)
- NREP (neuronal regeneration related protein)
- PAX4 (paired box 4)
- PHGDH (phosphoglycerate dehydrogenase)
- PLCE1 (phospholipase C epsilon 1)
- PPFIBP2 (PPFIB scaffold protein 2)
- PPIA (peptidylprolyl isomerase A)
- PRPF18 (pre-mRNA processing factor 18)
- PTK2B (protein tyrosine kinase 2 beta)
- RASA1 (RAS p21 protein activator 1)
- RBM15B (RNA binding motif protein 15B)
- RITA1 (RBPJ interacting and tubulin associated 1)
- SHTN1 (shootin 1)
- TALDO1 (transaldolase 1)
- TANC2 (tetratricopeptide repeat, ankyrin repeat and coiled-coil containing 2)
- TBC1D1 (TBC1 domain family member 1)
- TCF12 (transcription factor 12)
- TCP11L1 (t-complex 11 like 1)
- TMEM230 (transmembrane protein 230)
- TRMT13 (tRNA methyltransferase 13)
- ZNF586 (zinc finger protein 586)
- ZNF839 (zinc finger protein 839)
- ZNF84 (zinc finger protein 84)
- ZNF93 (zinc finger protein 93)
- ZNRF4 (zinc and ring finger 4)
- ZP2 (zona pellucida glycoprotein 2)
- ZRSR2 (zinc finger CCCH-type, RNA binding motif and serine/arginine rich 2)

Down-regulated or lower (51):
- EAF2 (ELL associated factor 2)
- HNRNPF (heterogeneous nuclear ribonucleoprotein F)
- HNRNPH2 (heterogeneous nuclear ribonucleoprotein H2)
- EEA1 (early endosome antigen 1)
- HNRNPL (heterogeneous nuclear ribonucleoprotein L)
- HEBP1 (heme binding protein 1)
- DENR (density regulated re-initiation and release factor)
- CD27 (CD27 molecule)
- BECN1 (beclin 1)
- IKBKE (inhibitor of nuclear factor kappa B kinase subunit epsilon)
- AGO1 (argonaute RISC component 1)
- CLEC1B (C-type lectin domain family 1 member B)
- ZNF862 (zinc finger protein 862)
- RAB5A (RAB5A, member RAS oncogene family)
- G6PC2 (glucose-6-phosphatase catalytic subunit 2)
- CRIPT (CXXC repeat containing interactor of PDZ3 domain)
- CGREF1 (cell growth regulator with EF-hand domain 1)
- ALDH3B1 (aldehyde dehydrogenase 3 family member B1)
- ADGRE5 (adhesion G protein-coupled receptor E5)
- ERLIN1 (ER lipid raft associated 1)
- ELAC2 (elaC ribonuclease Z 2)
- MTFR1 (mitochondrial fission regulator 1)
- JMJD6 (jumonji domain containing 6, arginine demethylase and lysine hydroxylase)
- HNF4A (hepatocyte nuclear factor 4 alpha)
- LCOR (ligand dependent nuclear receptor corepressor)
- CNOT6 (CCR4-NOT transcription complex subunit 6)
- GDPD5 (glycerophosphodiester phosphodiesterase domain containing 5)
- BTBD7 (BTB domain containing 7)
- CPNE3 (copine 3)
- GPRASP3 (G protein-coupled receptor associated sorting protein family member 3)
- ALDOA (aldolase, fructose-bisphosphate A)
- CYP1A2 (cytochrome P450 family 1 subfamily A member 2)
- NUDT7 (nudix hydrolase 7)
- HLF (HLF transcription factor, PAR bZIP family member)
- COMT (catechol-O-methyltransferase)
- AP1M2 (adaptor related protein complex 1 subunit mu 2)
- SLC35F2 (solute carrier family 35 member F2)
- DKFZP547G183
- BABAM2 (BRISC and BRCA1 A complex member 2)
- F7 (coagulation factor VII)
- HES1 (hes family bHLH transcription factor 1)
- DHRS12 (dehydrogenase/reductase 12)
- CALM1 (calmodulin 1)
- PLCB3 (phospholipase C beta 3)
- DRD1 (dopamine receptor D1)
- ZNF821 (zinc finger protein 821)
- DSN1 (DSN1 component of MIS12 kinetochore complex)
- DIAPH1 (diaphanous related formin 1)
- C1RL (complement C1r subcomponent like)
- EGFR (epidermal growth factor receptor)
- BHMT2 (betaine--homocysteine S-methyltransferase 2)

Gene set: CPC006 NCIH1836 6H-tpl2-40.0
